Compound: GW-8510
Species: Homo sapiens
Database: DSigDB
Evidence: expression signature from Connectivity Map microarrays

Down in MCF7 cells (1290):
ABL1, ABRAXAS2, ABT1, ACAP2, ACBD3, ACVR1B, ADGRL2, ADNP, ADNP2, ADO, AFF1, AGGF1, AKAP1, AKAP10, AKAP11, AKAP13, AKAP9, ALG12, ALKBH1, ALMS1, AMBRA1, AMD1, AMIGO2, AMOTL2, ANKHD1,
ANKHD1-EIF4EBP3, ANKLE2, ANKMY2, ANKRD12, ANKRD17, ANKRD26, ANKRD36B, ANKRD46, ANKRD49, ANKS1A, APBB2, APC, APPBP2, ARF6, ARHGAP12, ARHGAP29, ARHGAP32, ARHGEF2, ARHGEF3, ARHGEF5, ARHGEF7, ARID1A, ARID4B, ARID5B, ARIH1,
ARL4A, ARMCX1, ARMCX5, ASB13, ASB6, ASF1A, ASPM, ASTE1, ASTN2, ASXL1, ASXL2, ATAD2, ATAD2B, ATF7IP, ATG101, ATP5F1C, ATP5MF-PTCD1, ATXN2, ATXN7, ATXN7L3B, AUNIP, AURKA, AVPI1, B3GNT2, BACH1,
BAG2, BAG3, BAG5, BAMBI, BANP, BARD1, BAZ1A, BAZ1B, BAZ2B, BBS10, BCAR3, BCL10, BCL11B, BCL3, BCL6, BCL7A, BCOR, BFAR, BICRAL, BIK, BIN3, BLCAP, BLM, BLZF1, BMP4,
BMPR1A, BNIP2, BOLA1, BORA, BPTF, BRAP, BRCA2, BRD2, BRD8, BRF2, BRINP3, BRIP1, BRIX1, BRPF1, BRWD1, BTAF1, BTG1, BTG2, BTN2A1, BUB1B, BYSL, C10orf88, C12orf43, C1orf174, C1orf216,
C2orf42, C6orf47, CAMTA1, CASD1, CASKIN2, CASP8, CASP8AP2, CBFA2T2, CBFA2T3, CBLB, CBLL1, CBX4, CCDC59, CCNA2, CCNB1, CCNE2, CCNF, CCNG2, CCNL1, CCNT2, CDC20, CDC25A, CDC25C, CDC42EP4, CDC5L,
CDC6, CDC7, CDC73, CDCA4, CDCA8, CDK13, CDK17, CDK7, CDK8, CDKN1B, CDKN2AIP, CDKN2C, CDR2, CDT1, CDV3, CDYL, CEBPA, CEBPB, CEBPD, CEBPG, CEBPZ, CENPA, CENPB, CENPC, CENPE,
CENPF, CENPI, CEP152, CEP170, CEP192, CEP350, CEP57, CEP68, CEP76, CFDP1, CGRRF1, CHD1, CHD7, CHD8, CHD9, CHERP, CHIC2, CHPF2, CHST15, CHTOP, CIRSR, CITED2, CKAP2, CKS2, CLDN3,
CLDN4, CLDND1, CLIP1, CLK1, CLK4, CLN8, CLP1, CLPX, CLUHP3, CNOT2, CNOT4, CNOT8, COA7, COIL, COX20, CPSF7, CPTP, CREB1, CREBBP, CREBZF, CRK, CRKL, CROCCP2, CRTC3, CRY1,
CSNK1D, CSNK2A1, CSRNP2, CSTF1, CSTF2T, CSTF3, CTC-338M12.4, CTCF, CTDP1, CTDSP1, CUL1, CUL2, CXCL12, CYBC1, CYREN, DBF4, DCLRE1B, DCLRE1C, DDX10, DDX28, DDX42, DET1, DFFB, DHX32, DIDO1,
DIPK1A, DKK1, DLX2, DMTF1, DNA2, DNAAF2, DNAJA2, DNAJB1, DNAJB9, DNAJC16, DNMBP, DNTTIP2, DOLK, DOP1A, DPF2, DR1, DSCAM, DTL, DTWD1, DUSP1, DUSP11, DUSP14, DYRK1A, DYRK2, E2F3,
E2F5, E2F6, E2F8, E4F1, EAF2, EAPP, EBLN2, EDEM3, EDRF1, EED, EEIG1, EFNA1, EFNA4, EFNB2, EGLN1, EGR3, EIF2AK3, EIF4A1, EIF4EBP3, EIF4ENIF1, EIF5, ELF1, ELF2, ELF3, ELL3,
ELMO2, ENC1, ENSA, ENTPD1-AS1, EOLA1, EOLA2, EP300, EPHA4, ERCC5, ERCC6L, ERF, ESPL1, ESS2, EXO1, EXOSC4, F2RL1, F8A1, F8A2, F8A3, FADD, FAM111A, FAM117A, FAM13B, FAM193A, FAM50B,
FAM53C, FAM86B1, FAM86B2, FAM86C1P, FAM86DP, FAM86FP, FANCF, FASTKD3, FASTKD5, FBXL12, FBXL14, FBXL4, FBXL5, FBXO11, FBXO28, FBXO34, FBXO38, FBXO5, FBXO9, FBXW11, FEM1B, FEM1C, FEN1, FIP1L1, FJX1,
FKBPL, FLAD1, FNBP1L, FNBP4, FNIP1, FOXA1, FOXD1, FOXJ3, FOXK2, FRAT2, FUT1, FUT9, FZD2, FZD4, FZD5, FZD7, GABPA, GABPB1, GADD45B, GATA3, GATA6, GCC1, GCLC, GEMIN2, GEMIN4,
GEMIN6, GGNBP2, GIGYF2, GIN1, GINS3, GNL3, GOLGA5, GOLGB1, GOLPH3, GOLPH3L, GON4L, GPALPP1, GPATCH1, GPATCH2, GPHN, GPN2, GREB1, GRHL2, GTF2B, GTF2E1, GTF2H2, GTF2H2B, GTF2IRD1, GTPBP2, GUSBP3,
GUSBP9, H2AJ, HAUS3, HBP1, HDHD3, HEATR6, HECA, HERPUD1, HES1, HEXIM1, HILPDA, HINFP, HIVEP1, HJURP, HMG20A, HMGXB4, HNRNPA1, HNRNPD, HNRNPDL, HNRNPF, HOXC11, HOXC6, HPS6, HSF2, HSPA1A,
HSPA1B, HSPA2, HSPBAP1, HSPE1-MOB4, ICE1, ID2, IER5, IFIT5, IFNGR1, IFRD1, IGF1R, IMP3, INAVA, ING1, ING2, ING3, INTS15, INTS5, INTS6, IPPK, IRF2, IRS1, IRX5, ISG20L2, IST1,
IVNS1ABP, JADE2, JAK2, JARID2, JMJD1C, JMJD6, JRK, JUND, KANK1, KANSL2, KAT5, KAT6B, KAT7, KATNA1, KBTBD2, KBTBD4, KCTD2, KCTD7, KDM2A, KDM3A, KDM4B, KDM4C, KDM5B, KDM6A, KEAP1,
KHDC4, KIAA0232, KIF11, KIF15, KIF16B, KIF18A, KIF1B, KIF20B, KIF23, KIF2A, KIFC1, KIN, KLF11, KLF4, KLF9, KLHL20, KLHL21, KLHL23, KLHL9, KMT2A, KMT5B, KNOP1, KRCC1, KRIT1, LARP4B,
LCMT2, LDLR, LEMD3, LGR4, LHFPL2, LIN37, LINC00921, LIPT1, LOC100272216, LOC100505991, LOC100506403, LOC100506639, LOC100653061, LOC100996724, LOC100996761, LOC101060181, LOC202181, LOC441155, LOC613037, LPAR2, LRCH3, LRIF1, LRIG2, LRRC37A3, LRRC8D,
MACIR, MAD2L1BP, MAGEF1, MAGI1, MAK16, MAML1, MAP3K4, MAP3K9, MAP4K3, MAPK14, MAPKAPK5-AS1, MARCHF7, MAT2A, MAU2, MAVS, MBD4, MBNL2, MCL1, MCM10, MCM3AP-AS1, MCM9, MEAK7, MECOM, MED13, MED13L,
MED17, MED21, MED22, MED23, MED4, MED7, MED8, MEIS1, MEPCE, METTL13, METTL18, METTL2A, METTL2B, METTL4, MFAP1, MGA, MGAT2, MIA3, MIEF1, MIOS, MIR1257, MIR4680, MIR943, MIS12, MIS18BP1,
MKRN2, MLH3, MLLT10, MNT, MOAP1, MOB4, MOCS3, MOGS, MON1B, MORC3, MPHOSPH10, MPHOSPH8, MPPED2, MRFAP1L1, MRGBP, MRM2, MRM3, MROH7, MROH7-TTC4, MRPL15, MRPL46, MRPS30, MRPS31, MRTFB, MSH6,
MSL2, MSX2, MTERF1, MTERF3, MTF2, MTHFSD, MTMR3, MTPAP, MTSS1, MTUS1, MYB, MYC, MYNN, MYO10, N4BP1, N4BP2L2, NAA38, NAB2, NACC2, NAP1L2, NAT1, NBPF1, NBPF10, NBPF11, NBPF12,
NBPF14, NBPF15, NBPF7P, NBPF8, NBPF9, NCAPH, NCBP3, NCK1, NCOA2, NCOA3, NCOA6, NDC80, NDST2, NDUFAF4, NEIL3, NEK2, NELFA, NET1, NFATC1, NFE2L2, NFIL3, NFX1, NFYA, NFYB, NGDN,
NGLY1, NIF3L1, NIPBL, NKAPD1, NKRF, NMT1, NOAZFP, NOC3L, NOL11, NOL8, NOP16, NOP2, NOTCH1, NOTCH2NLA, NPAT, NPIPB11, NPIPB3, NPIPB4, NPIPB5, NPY1R, NR2C1, NR2F2, NRBF2, NRIP1, NRP1,
NSUN3, NT5C1B-RDH14, NUDT4, NUDT4B, NUFIP1, NUP153, NUP210, NUP42, NUP50, NUP62, NXT1, OBI1, OFD1, OGT, ORC5, OSBP, OSBPL11, OSER1, OSR2, OVOL2, OXLD1, OXSM, PAFAH1B1, PALB2, PAQR4,
PARD3, PARP2, PATZ1, PAXBP1, PCBP2, PCF11, PCGF1, PDCD10, PDCD4, PDCD6, PDCL, PDE4DIP, PDS5B, PDZRN3, PELO, PER2, PEX11A, PEX11B, PEX12, PEX13, PEX14, PFKFB3, PGRMC2, PGS1, PHC3,
PHF20, PHF21A, PHF3, PHIP, PHLDA1, PHOSPHO2-KLHL23, PIAS4, PIBF1, PIGC, PIK3C3, PIK3R1, PIK3R3, PIKFYVE, PITPNB, PKM, PLAA, PLAGL2, PLEKHA5, PLEKHF2, PLGLA, PLGLB1, PLGLB2, PLK1, PLK2, PLK4,
PLPP1, PMS1, PNMA1, PNN, PNRC1, PNRC2, POGK, POGZ, POLD3, POLE2, POLG2, POLI, POLQ, POLR1C, POLR1E, POLR3B, POLR3C, POM121, POM121C, POP1, POP7, PPFIA1, PPM1D, PPP1R10, PPP1R12A,
PPP1R3D, PPP1R8, PPP2R2A, PPP4R3A, PPRC1, PPWD1, PRCC, PRDM2, PRDM4, PRIM1, PRKAB1, PRKD2, PRP4K, PRPF3, PRPF38B, PRPF6, PRR15L, PRR3, PRRC2C, PRRG1, PRUNE1, PSRC1, PTCD1, PTPMT1, PTPN3,
PTPRF, PTRH2, PUM1, PUM2, PUS3, QRICH1, QRSL1, QTRT2, RAB20, RAB9A, RABGEF1, RABGGTB, RABIF, RAD50, RAD54B, RALGPS2, RANBP10, RANBP2, RANBP6, RAP2B, RAPGEF2, RAPGEF6, RAPGEFL1, RARA, RASGRP1,
RASSF7, RBBP6, RBL1, RBM12B, RBM15, RBM15B, RBM22, RBM23, RBM25, RBM34, RBM39, RBM48, RBM4B, RBM5, RBM7, RCL1, RCOR1, RDH14, RELA, RESF1, REST, REV1, REV3L, RFC1, RFC4,
RFWD3, RGPD3, RGPD4, RGPD5, RGPD6, RGPD8, RGS17, RGS3, RIC8B, RIF1, RIOK2, RIOX1, RIPK1, RMI1, RMND1, RNF103, RNF111, RNF113A, RNF114, RNF138, RNF139, RNF146, RNF220, RNF25, RNF34,
RNF38, RNF4, RNFT1, RNMT, RPAP3, RPL10, RPL17, RPL17-C18orf32, RPL37A, RPP14, RPP25, RPP38, RPUSD2, RREB1, RRP8, RRS1, RSBN1, RSF1, RSRC2, RSRP1, RTL10, RUFY2, RUNX1, RWDD2A, S100PBP,
SACS, SALL2, SAP130, SAP30, SART3, SATB2, SAXO6, SCAF8, SCNM1, SCO2, SCYL3, SDHAF1, SEC22A, SEC24B, SEC62, SECISBP2L, SEMA4C, SENP5, SERTAD2, SERTAD3, SETD1B, SETD2, SETDB1, SETX, SFMBT1,
SFSWAP, SGK1, SGMS1, SHOC2, SHROOM2, SIAH1, SIK3, SIRT1, SLBP, SLC19A2, SLC25A12, SLC25A44, SLC33A1, SLC35E2A, SLC35E2B, SLC35F6, SLC38A2, SLC5A3, SLC61A1, SLF2, SMAD1, SMAD3, SMAD4, SMARCE1, SMC3,
SMC4, SMC6, SMG8, SMURF2, SNORA48, SNORA67, SNORA70, SNORD10, SNORD19B, SNORD45A, SNORD45B, SNORD45C, SNORD58A, SNORD58B, SNORD58C, SNRK, SNRNP35, SNW1, SOCS2, SON, SOS1, SOS2, SOX13, SOX4, SP3,
SPATA2L, SPATA7, SPECC1L, SPEN, SPIN2A, SPIN2B, SPRED2, SQLE, SRGAP2, SRGAP2D, SRPK2, SRSF10, SRSF3, SRSF4, SRSF5, SRSF7, SS18L2, SSH1, STAM, STAM2, STARD13, STARD7, STC2, STIL, STK10,
STK17A, STRN3, STX18, STXBP3, SUOX, SUPT20H, SUPT7L, SUV39H1, SWAP70, SYF2, SYNJ1, SYNJ2, SYNRG, SYTL2, TACC2, TACC3, TAF1A, TAF1B, TAF1D, TAF4, TAF5, TAF5L, TAF7, TAF9, TANC2,
TAOK2, TBC1D12, TBC1D2B, TBC1D30, TBC1D31, TBC1D3P1-DHX40P1, TBCC, TBCCD1, TBK1, TBP, TBX2, TCF7L2, TEFM, TERF2, TEX10, TFAP2A, TFAP2C, TFIP11, TGFBR2, TGFBRAP1, TGIF1, TGIF2, TGS1, THAP1, THAP10,
THAP11, THAP4, THAP9-AS1, THEM6, THUMPD1, TIMM9, TIPIN, TLE1, TLE3, TLE4, TLK1, TLK2, TMEM11, TMEM115, TMEM131L, TMEM177, TMEM185B, TMEM186, TMEM187, TMEM243, TMEM39A, TMEM51, TMEM70, TMF1, TMOD1,
TMPO, TNFAIP8, TNFAIP8L2-SCNM1, TNFRSF1A, TOB1, TOB2, TOGARAM1, TOMM70, TOPBP1, TOPORS, TOR1AIP2, TP53BP2, TRAF2, TRAF3IP2, TRAF4, TRAF5, TRAPPC10, TRAPPC12, TRIB1, TRIB3, TRIM13, TRIM24, TRIM26, TRIM27, TRIM32,
TRIM33, TRIM52, TRIO, TRIP11, TRMT1L, TRMT61B, TROAP, TRPS1, TSC22D1, TSC22D2, TSEN2, TSKU, TSLIG2, TSPYL4, TSPYL5, TSSC4, TSSK2, TSTD2, TTC17, TTC4, TTF1, TTI2, TTK, TTLL4, TUBD1,
TUBGCP3, TUBGCP5, TUT7, TWNK, TXNIP, TYW2, UBC, UBE2G1, UBE2O, UBL4A, UBR2, UBR5, UIMC1, UMPS, UNC50, URB2, USP1, USP21, USP32P2, USP6NL, USPL1, UTP14A, UTP14C, UTP18, UTP25,
UTP3, UVRAG, VANGL1, VAV3, VDR, VEGFA, VEZF1, VPS37B, VPS37C, VPS72, VRK3, WAC, WAPL, WBP1L, WBP4, WDCP, WDR19, WDR37, WDR44, WDR47, WDR5B, WDR70, WDR74, WDR82, WEE1,
WIPF2, WSB1, XBP1, XPC, YJU2, YTHDC1, YTHDF1, YTHDF2, YTHDF3, ZBED5, ZBED8, ZBTB1, ZBTB10, ZBTB11, ZBTB24, ZBTB3, ZBTB35, ZBTB40, ZBTB5, ZBTB6, ZC3H11A, ZC3H13, ZC3H14, ZC3H4, ZCCHC10,
ZCCHC14, ZCCHC2, ZCCHC8, ZFAND5, ZFC3H1, ZFP36L2, ZFP64, ZFYVE26, ZGPAT, ZHX2, ZIC1, ZKSCAN1, ZKSCAN4, ZKSCAN5, ZMIZ1, ZMYM1, ZMYM2, ZMYND8, ZNF107, ZNF133, ZNF14, ZNF140, ZNF142, ZNF143, ZNF146,
ZNF148, ZNF165, ZNF174, ZNF184, ZNF189, ZNF195, ZNF20, ZNF200, ZNF202, ZNF212, ZNF217, ZNF22, ZNF23, ZNF232, ZNF239, ZNF24, ZNF248, ZNF263, ZNF266, ZNF267, ZNF273, ZNF274, ZNF277, ZNF281, ZNF282,
ZNF292, ZNF3, ZNF302, ZNF318, ZNF322, ZNF324, ZNF354A, ZNF394, ZNF410, ZNF430, ZNF432, ZNF44, ZNF443, ZNF45, ZNF451, ZNF473, ZNF500, ZNF518A, ZNF557, ZNF574, ZNF587, ZNF623, ZNF625-ZNF20, ZNF629, ZNF638, ZNF638-IT1,
ZNF668, ZNF672, ZNF692, ZNF7, ZNF75D, ZNF764, ZNF839, ZNF84, ZNF85, ZNHIT6, ZSCAN16, ZSCAN32, ZXDC, ZZZ3

Up in MCF7 cells (71):
ABCG2, ABLIM1, ACACA, ALDH1A3, APOD, APP, AQP3, ARL6IP4, BHLHE40, BMP7, CCDC88C, CD320, CERS1, CGA, CTTN, CYP1A1, CYP1B1, DDX3X, DRC8, DST, DTNA, FARP1, FKBP11, FN1, FUBP1,
GAL, GCDH, GDF1, GDF11, GDF15, GLRX3, GM2A, GNAS, GPX1, GPX3, HBS1L, HMGCS1, ID3, IER3, IGFBP2, ILRUN, JUNB, KATNB1, KLF6, KRT86, LINC00273, LOC654342, LOXL2, MAP4, MCFD2,
MDM2, ME2, MGLL, NAAA, NAPA, NHLH2, NMB, NPM3, PAQR6, PPP2R1B, PSMB10, PSMD11, RBM3, RNF141, RSL1D1, SFPQ, SYNGR1, TIMP2, TM7SF3, YKT6, ZMAT3

Down in PC3 cells (1312):
AAR2, ABCF3, ABI3BP, ABRAXAS2, ABT1, ACBD3, ACP6, ACVR1B, ACVR2A, ADAMTS1, ADNP, ADNP2, ADO, ADRB2, AFG2B, AHCTF1, AHDC1, AHR, AIMP2, AKAP1, AKAP10, AKAP13, AKAP8, AKAP9, ALKBH1,
ALMS1, AMD1, AMIGO2, AMOTL2, ANKHD1, ANKHD1-EIF4EBP3, ANKLE2, ANKRD12, ANKRD17, ANKRD36B, ANKRD46, ANKRD49, ANKS1A, APC, APPBP2, ARF6, ARFGEF1, ARHGAP12, ARHGAP29, ARHGAP32, ARHGEF2, ARHGEF3, ARHGEF7, ARID1A, ARID4A,
ARID4B, ARID5B, ARIH1, ARL14, ARL4A, ARL4C, ARMC7, ASAP1-IT1, ASB6, ASF1A, ASPM, ASTE1, ASXL1, ASXL2, ATAD2B, ATF7IP, ATG101, ATG16L1, ATP5MF-PTCD1, ATXN2, ATXN7, ATXN7L3B, AUNIP, AURKA, AVL9,
B3GNT2, BACH1, BAG2, BAG3, BAG5, BAHD1, BAMBI, BANP, BARD1, BAZ1A, BAZ2B, BBS10, BCAR3, BCL10, BCL6, BCOR, BFAR, BHLHE41, BIN3, BLM, BNIP1, BOLA1, BORA, BPTF, BRAP,
BRD2, BRD8, BRF2, BRIX1, BRPF1, BTAF1, BTG1, BTN2A1, BUB1B, BYSL, C10orf88, C11orf68, C12orf43, C1orf116, C1orf174, C1orf216, C1orf35, C21orf91, C2CD2, C2orf42, CAPRIN2, CARD10, CASP3, CASP8, CASP8AP2,
CBFA2T2, CBLB, CBR3, CCDC51, CCNA2, CCNB1, CCNB2, CCNE1, CCNE2, CCNF, CCNT2, CD44, CD58, CDC25A, CDC25C, CDC37L1, CDC42EP2, CDC42EP3, CDC42EP4, CDC5L, CDC6, CDC7, CDCA4, CDCA8, CDK12,
CDK13, CDK17, CDK7, CDKN1B, CDKN2AIP, CDR2, CDV3, CDYL, CEBPB, CEBPD, CEBPZ, CENPA, CENPC, CENPE, CENPF, CEP170, CEP192, CEP350, CEP72, CEP76, CFDP1, CGRRF1, CHD1, CHD8, CHD9,
CHERP, CHIC2, CHPF2, CHST10, CHST15, CHST7, CHSY1, CHTOP, CIAPIN1, CKAP2, CKS2, CLDN4, CLK1, CLK4, CLP1, CLPX, CNOT2, CNOT4, CNOT8, COA7, COG8, COIL, COX20, CPSF7, CREB1,
CREBBP, CREBZF, CRK, CRKL, CRTC3, CSNK1D, CSRNP2, CSTF1, CSTF2T, CSTF3, CTC-338M12.4, CTCF, CUL1, CUTC, CYREN, DAB2, DBF4, DCLRE1C, DCUN1D4, DDIT3, DDX10, DDX17, DDX28, DDX42, DDX50,
DFFB, DHX32, DICER1, DIDO1, DKK1, DLC1, DLG5, DLGAP5, DNAAF2, DNAJA1, DNAJA2, DNAJB1, DNAJB4, DNAJB9, DNTTIP2, DOLK, DPF2, DTL, DUSP11, DUSP4, DUSP6, DUSP7, DYRK1A, DYRK2, E2F3,
E2F5, E2F6, E2F8, E4F1, EAPP, EDRF1, EED, EFNA1, EFNA4, EFNB2, EIF2AK3, EIF4A1, EIF4A2, EIF4ENIF1, EIF5, ELF1, ELF2, ELMO2, ENC1, EP300, EPM2AIP1, ERCC6, ERCC6L, ESF1, ESPL1,
ESRP2, ESS2, ETAA1, EXOC7, EXOG, EXOSC4, EXPH5, F2RL1, FADD, FAM111A, FAM117A, FAM131A, FAM13A, FAM193A, FAM222B, FAM53C, FANCF, FASTKD2, FASTKD3, FASTKD5, FBXL12, FBXL14, FBXL5, FBXO11, FBXO28,
FBXO34, FBXO38, FBXO42, FBXO5, FEM1B, FEM1C, FEN1, FIP1L1, FIRRM, FJX1, FKBPL, FNBP4, FNIP1, FOSL1, FOXA1, FOXA2, FOXC1, FOXD1, FOXJ3, FOXO3, FOXO3B, FRAT2, FTSJ3, FZD2, FZD4,
FZD5, FZD8, GABPB1, GAPVD1, GARRE1, GATA2, GATA3, GATA6, GBX2, GCC1, GCLC, GEM, GEMIN2, GEMIN4, GEMIN6, GGA3, GGNBP2, GIGYF2, GIN1, GINS3, GJB3, GMNN, GNAI1, GNL3, GOLGA5,
GOLGA8A, GOLGA8B, GOLPH3, GOLPH3L, GON4L, GORASP2, GPATCH1, GPATCH3, GPATCH8, GPHN, GPN2, GPR37, GPR87, GPRC5A, GPRC5C, GRAMD1B, GRAMD2B, GRB10, GRHL2, GSE1, GSPT2, GTF2B, GTF2E1, GTF2H2B, GTF2H4,
GTSE1, GUSBP3, GUSBP9, HARS2, HAS2, HAUS3, HBP1, HEATR6, HERPUD1, HES1, HEXIM1, HEY1, HIC2, HILPDA, HINFP, HIRA, HIVEP1, HIVEP2, HJURP, HMG20A, HMGA2, HMGCR, HMGXB4, HNRNPA1, HNRNPF,
HOXA1, HOXA10-HOXA9, HOXA11, HOXA5, HOXA9, HPS6, HRH1, HSD17B7, HSF2, HSPA1A, HSPA1B, HSPA2, HSPA8, HSPBAP1, HSPE1-MOB4, ICE1, ID1, ID2, IER5, IFI16, IFIT1, IFIT5, IFNGR1, IMP3, INAVA,
ING1, ING2, ING3, INSIG1, INTS12, INTS15, INTS5, INTS6, INTS7, IP6K2, IQCJ-SCHIP1, IRF2, IRGQ, IRS1, ISG20L2, IST1, IVNS1ABP, JADE1, JAG1, JARID2, JMJD1C, JMJD6, JRK, JRKL, KANK1,
KANSL2, KAT5, KAT6A, KAT6B, KAT7, KATNA1, KBTBD2, KBTBD4, KCNN4, KCTD7, KDM2A, KDM3A, KDM4B, KDM4D, KDM5B, KDM6A, KEAP1, KHDC4, KHNYN, KIAA0232, KIAA0485, KIF11, KIF18A, KIF18B, KIF20A,
KIF20B, KIF23, KIF2A, KIF2C, KIFC1, KIN, KLF11, KLF4, KLF5, KLHL20, KLHL21, KLHL24, KLHL26, KLHL9, KMT2A, KMT5B, KNOP1, KPNA2, KRCC1, KRIT1, KRT19, LARP4B, LARP6, LCMT2, LDLR,
LEMD3, LGR4, LIN37, LINC00921, LIPT1, LMNB1, LOC100272216, LOC100505991, LOC100506403, LOC100506639, LOC100653061, LOC101060181, LOC101060521, LOC613037, LPAR1, LPAR6, LRCH3, LRIF1, LRRC1, LRRC37A3, LRRC42, LRRC47, LRRC8E, LUZP1, MACIR,
MAD2L1BP, MAGEF1, MAK16, MAML1, MAP1S, MAP3K14, MAP3K4, MAP3K9, MAP4K3, MAPK1IP1L, MAPKAPK5-AS1, MARCHF7, MARK3, MAT2A, MAVS, MBD4, MCAT, MCL1, MCM10, MCM9, MEAK7, MECOM, MED13, MED13L, MED17,
MED21, MED23, MED4, MED6, MED7, MED8, MEF2C, MEIS2, MEPCE, METTL13, METTL3, MFAP1, MGA, MGAT2, MICAL3, MICB, MID1, MID1IP1, MIEF1, MINPP1, MIOS, MIR1248, MIR1257, MIR196B, MIR943,
MIS12, MIS18BP1, MKI67, MKRN2, MLH3, MLPH, MNT, MOAP1, MOB4, MORC3, MPHOSPH10, MPHOSPH8, MRFAP1L1, MRM3, MROH7, MROH7-TTC4, MRPL15, MRPL16, MRPL46, MRPS18B, MRPS2, MRPS30, MRPS31, MRTFB, MSANTD2,
MSH6, MSL2, MSX1, MTCL1, MTERF1, MTERF3, MTF1, MTF2, MTMR3, MTSS1, MUL1, MUS81, N4BP1, N4BP2L2, NAA16, NAA38, NACC2, NAP1L2, NAP1L3, NAT1, NAV2, NBPF10, NBPF11, NBPF12, NBPF14,
NBPF15, NBPF7P, NBPF8, NBPF9, NCAPH, NCK1, NCOA2, NCOA3, NCOA6, NDC80, NDST2, NDUFAF4, NEDD9, NEIL3, NEK2, NELFA, NET1, NFE2L2, NFX1, NFYA, NGDN, NGLY1, NIF3L1, NIPBL, NKAPD1,
NKRF, NOAZFP, NOC3L, NOL11, NOL8, NOP16, NOP2, NOTCH2NLA, NPAT, NPIPB11, NPIPB3, NPIPB4, NPIPB5, NPY1R, NR2C1, NR2F1, NR2F2, NR3C1, NR3C2, NRBF2, NRF1, NRIP1, NT5C1B-RDH14, NUDT4, NUDT4B,
NUFIP1, NUP153, NUP42, NUP62, NUP85, NXF1, NXT1, OBI1, OFD1, ORC2, ORC5, OSBP, OSBPL11, OSBPL9, OSER1, OXSM, P2RY2, PAFAH1B1, PAIP1, PALB2, PALMD, PANK2, PANK3, PARD3, PARP2,
PATZ1, PAX6, PAXBP1, PAXIP1, PCBP1, PCBP2, PCDHA1, PCDHA10, PCDHA11, PCDHA12, PCDHA13, PCDHA2, PCDHA3, PCDHA4, PCDHA5, PCDHA6, PCDHA7, PCDHA8, PCDHA9, PCDHAC1, PCDHAC2, PCF11, PCNX1, PDCD10, PDCD6,
PDCL, PDF, PDGFA, PDP1, PDS5B, PELO, PER2, PEX11A, PEX11B, PEX12, PEX14, PFKFB3, PGAP1, PGS1, PHACTR4, PHC2, PHF20, PHF3, PHIP, PHLDA1, PHLPP1, PI4K2A, PIAS1, PIGA, PIGC,
PIK3C3, PIK3R3, PIK3R4, PIKFYVE, PISD, PITPNB, PKM, PLAA, PLAGL2, PLCL2, PLEKHA5, PLEKHF2, PLEKHM1, PLK1, PLK2, PLK4, PMS1, PNN, PNRC1, PNRC2, POGZ, POLD3, POLG2, POLQ, POLR1C,
POLR1G, POLR2D, POLR3B, POLR3E, POP1, POP7, PPAN, PPAN-P2RY11, PPARG, PPFIBP1, PPIG, PPM1B, PPM1D, PPP1R10, PPP1R12A, PPP1R3D, PPP1R8, PPP2R2A, PPP4R3A, PPRC1, PPWD1, PRAME, PRCC, PRDM10, PRDM2,
PRDM4, PRKAB1, PRP4K, PRPF3, PRRC2C, PRRG1, PRUNE1, PSRC1, PTCD1, PTGER4, PTPMT1, PTPN3, PTRH2, PTX3, PUDP, PUM1, PUM2, PURA, PUS1, PUS3, QRICH1, QTRT2, RAB20, RAB9A, RABGEF1,
RAD23B, RAD54B, RALGAPA1, RANBP2, RANBP3, RANBP6, RAP2B, RAPGEF2, RAPGEF6, RB1CC1, RBBP6, RBM12B, RBM14, RBM15, RBM22, RBM23, RBM25, RBM39, RBM48, RBM4B, RBM5, RBM7, RCC1, RCHY1, RCL1,
RCOR1, RDH14, RELA, RESF1, REST, REV1, REV3L, RFWD3, RGPD3, RGPD4, RGPD5, RGPD6, RGPD8, RGS2, RHOBTB1, RIF1, RIN2, RIOK2, RIOX1, RIPK1, RIPK4, RMI1, RMND1, RND3, RNF103,
RNF111, RNF113A, RNF139, RNF146, RNF216, RNF220, RNF25, RNF34, RNF4, RNF8, RNMT, RPL10, RPL37A, RPP14, RPP38, RPRD2, RPUSD2, RREB1, RRP8, RRS1, RSBN1, RSF1, RSRC2, RSRP1, RTF1,
RUFY2, RUFY3, RUNX1, RUNX1-IT1, S100PBP, SAC3D1, SACS, SAFB, SAP130, SAP30, SART3, SASH1, SAXO6, SCAF8, SCHIP1, SCO2, SCYL3, SEC22A, SEC24B, SEC62, SECISBP2L, SEL1L2, SEMA4C, SEPHS2, SERTAD2,
SETD1B, SETD2, SETD5, SETDB1, SETX, SF3A2, SF3B4, SFN, SFSWAP, SGK1, SGMS1, SH3BP4, SHLD2, SHOC2, SHQ1, SIAH1, SIK3, SIM2, SIRT1, SIRT7, SIX2, SLBP, SLC19A2, SLC25A12, SLC25A16,
SLC25A44, SLC33A1, SLC35E1, SLC35F6, SLC38A2, SLC4A1AP, SLC5A3, SLC61A1, SLF2, SMAD1, SMAD3, SMAD4, SMC3, SMC4, SMG8, SMURF1, SNAI2, SNORA4, SNORA48, SNORA63, SNORA67, SNORA70, SNORA81, SNORD10, SNORD14C,
SNORD14D, SNORD19B, SNORD2, SNRK, SNRNP35, SNW1, SOCS6, SON, SOS1, SOX13, SOX4, SOX9, SPATA2, SPATA2L, SPDYE2, SPEN, SPRED2, SPRY1, SPRY2, SPRY4, SQLE, SRPK2, SRSF1, SRSF10, SRSF11,
SRSF3, SRSF4, SRSF7, SRSF8, SS18L1, ST3GAL1, STAG3L1, STAM, STARD13, STC2, STIL, STK17A, STRN3, STXBP3, SUN1, SUOX, SUPT20H, SUSD6, SUV39H1, SVIL, SWAP70, SYBU, SYNJ1, SYNM, SYNRG,
TACC2, TACC3, TAF1D, TAF4, TAF5, TAF5L, TAF7, TANK, TASOR2, TBC1D12, TBC1D31, TBCC, TBCCD1, TBK1, TBP, TBX3, TCEAL1, TCF20, TCF7L2, TECPR2, TEFM, TENT4A, TENT5A, TERF2, TEX10,
TFAP2A, TFAP2C, TFB1M, TFB2M, TFIP11, TGIF1, TGIF2, THAP10, THAP11, THAP3, THUMPD1, TICAM1, TIPARP, TIPIN, TLE1, TLE3, TLK1, TLK2, TMEM11, TMEM115, TMEM131L, TMEM165, TMEM177, TMEM185B, TMEM186,
TMEM187, TMEM223, TMEM267, TMEM39A, TMEM70, TNFAIP8, TNFRSF1A, TOB1, TOB2, TOE1, TOGARAM1, TOMM70, TOPBP1, TOPORS, TP53BP1, TP53BP2, TPBG, TRA2A, TRAF3IP2, TRAF4, TRAM2, TRAPPC10, TRAPPC2, TRIB1, TRIB2,
TRIB3, TRIM13, TRIM16, TRIM24, TRIM26, TRIM27, TRIM32, TRIM33, TRIM38, TRIM68, TRIO, TROAP, TRPS1, TSC22D1, TSC22D2, TSEN2, TSLIG2, TSPYL1, TSPYL4, TSPYL5, TSSK2, TTC17, TTC4, TTF1, TTI1,
TTI2, TTK, TTLL4, TUBD1, TUT4, TUT7, TWIST1, TWNK, TXNIP, TYW2, U2SURP, UBAP2, UBC, UBE2G1, UBE2O, UBIAD1, UBQLN2, UBR2, UBR5, UBXN7, UIMC1, UMPS, UNC50, URB2, USP1,
USP10, USP21, USP32P2, USP34, USPL1, UTP14A, UTP14C, UTP25, UTP3, VANGL1, VCPKMT, VDR, VEGFA, VEGFC, VEZF1, VPS33B, VPS37A, VPS37B, VPS37C, VPS72, WAC, WAPL, WBP1L, WBP4, WDCP,
WDR26, WDR3, WDR37, WDR43, WDR44, WDR47, WDR59, WDR5B, WDR74, WEE1, WIPF2, WSB1, WT1, XBP1, XKR8, XPC, XYLT2, YARS2, YLPM1, YTHDC1, YTHDF1, YTHDF2, YTHDF3, ZBED5, ZBED8,
ZBTB1, ZBTB10, ZBTB11, ZBTB24, ZBTB35, ZBTB40, ZBTB48, ZBTB5, ZC2HC1A, ZC3H13, ZC3H3, ZC3H4, ZC3H7B, ZCCHC10, ZCCHC14, ZCCHC2, ZCCHC8, ZFAND5, ZFC3H1, ZFHX4, ZFP36L1, ZFP36L2, ZFP64, ZFYVE26, ZGPAT,
ZHX2, ZKSCAN1, ZKSCAN4, ZKSCAN5, ZMIZ1, ZMYM1, ZMYM2, ZMYM5, ZMYND8, ZNF112, ZNF12, ZNF124, ZNF133, ZNF134, ZNF136, ZNF14, ZNF142, ZNF143, ZNF146, ZNF148, ZNF16, ZNF160, ZNF165, ZNF175, ZNF184,
ZNF189, ZNF195, ZNF20, ZNF200, ZNF202, ZNF212, ZNF217, ZNF22, ZNF227, ZNF23, ZNF232, ZNF239, ZNF24, ZNF248, ZNF250, ZNF263, ZNF264, ZNF266, ZNF273, ZNF274, ZNF277, ZNF281, ZNF282, ZNF292, ZNF3,
ZNF302, ZNF318, ZNF322, ZNF324, ZNF329, ZNF35, ZNF394, ZNF410, ZNF419, ZNF430, ZNF44, ZNF443, ZNF451, ZNF468, ZNF473, ZNF500, ZNF551, ZNF557, ZNF562, ZNF574, ZNF586, ZNF587, ZNF587B, ZNF606, ZNF623,
ZNF625-ZNF20, ZNF638, ZNF638-IT1, ZNF654, ZNF665, ZNF672, ZNF696, ZNF7, ZNF814, ZNF85, ZSCAN16, ZSCAN9

Up in PC3 cells (88):
MMP1, H2AC19, TGFB2, CST6, CXCL8, HCFC1R1, TXN2, TGFBI, OPLAH, CLDN1, SAT1, H2AC15, RPL23, H2BC4, POLH, ARC, DGCR11, GADD45B, SERPINE1, H2AC8, KRT6A, HOXB2, H2BC10, FOS, GAL,
KRT4, KRT6B, GPS1, PARVB, MACROD1, H2BC6, H3C7, H2AC12, CPS1, CNPY3, PAQR6, PTPRA, ATF3, H2BC7, RHOB, JUNB, BBLN, TNFAIP3, DUSP1, NCALD, DRC8, H2AC13, ELOB, H2BC8, QSOX1,
SNORA21, CRIP1, SLC25A23, ATP6V0E1, EXOC7, TPM2, IL6, H2AC4, RCN3, CXCL3, CDKN1C, DGCR6L, MAPKAPK3, SNTA1, TBCE, HMGCS1, TPMT, PRRG4, ECPAS, TRIM29, H2AC16, CXCL1, RPL37A, H2AC18, H2AC17,
IL13RA2, PSMB2, STC1, TCIRG1, H3C10, CXCL2, H2AC11, JUN, DGCR6, PTGS2, IGFBP3, KRT6C, H2AC14
